Organism: Homo sapiens
Source: Enrichr library LINCS L1000 Chem Pert
Set type: genes differentially expressed after treatment with a drug or compound
Resource: https://clue.io/

Up-regulated or higher (53):
- ACO2 (aconitase 2)
- ADH5 (alcohol dehydrogenase 5 (class III), chi polypeptide)
- ALDOB (aldolase, fructose-bisphosphate B)
- AMT (aminomethyltransferase)
- AMZ2 (archaelysin family metallopeptidase 2)
- AP2S1 (adaptor related protein complex 2 subunit sigma 1)
- APOE (apolipoprotein E)
- ASRGL1 (asparaginase and isoaspartyl peptidase 1)
- AURKA (aurora kinase A)
- BBX (BBX high mobility group box domain containing)
- BSPRY (B-box and SPRY domain containing)
- C11orf71 (chromosome 11 open reading frame 71)
- C5 (complement C5)
- CALM3 (calmodulin 3)
- CCDC59 (coiled-coil domain containing 59)
- CCKBR (cholecystokinin B receptor)
- CCL25 (C-C motif chemokine ligand 25)
- CCND1 (cyclin D1)
- CDKN1C (cyclin dependent kinase inhibitor 1C)
- CDR2L (cerebellar degeneration related protein 2 like)
- CENPC (centromere protein C)
- CILP (cartilage intermediate layer protein)
- DCTN5 (dynactin subunit 5)
- DHTKD1 (dehydrogenase E1 and transketolase domain containing 1)
- DICER1 (dicer 1, ribonuclease III)
- DSG2 (desmoglein 2)
- DYNC1LI1 (dynein cytoplasmic 1 light intermediate chain 1)
- EML3 (EMAP like 3)
- FOXC2 (forkhead box C2)
- HADHA (hydroxyacyl-CoA dehydrogenase trifunctional multienzyme complex subunit alpha)
- HNF4G (hepatocyte nuclear factor 4 gamma)
- HSP90B1 (heat shock protein 90 beta family member 1)
- HSPH1 (heat shock protein family H (Hsp110) member 1)
- IGHM (immunoglobulin heavy constant mu)
- KLHL21 (kelch like family member 21)
- MAN2B1 (mannosidase alpha class 2B member 1)
- MELK (maternal embryonic leucine zipper kinase)
- NREP (neuronal regeneration related protein)
- NUP62 (nucleoporin 62)
- PHGDH (phosphoglycerate dehydrogenase)
- POLD4 (DNA polymerase delta 4, accessory subunit)
- POLG2 (DNA polymerase gamma 2, accessory subunit)
- PRCP (prolylcarboxypeptidase)
- PTK2B (protein tyrosine kinase 2 beta)
- RITA1 (RBPJ interacting and tubulin associated 1)
- SLC27A3 (solute carrier family 27 member 3)
- TBC1D1 (TBC1 domain family member 1)
- TMEM97 (transmembrane protein 97)
- UBE2C (ubiquitin conjugating enzyme E2 C)
- UBE3B (ubiquitin protein ligase E3B)
- UBQLN2 (ubiquilin 2)
- ZBTB3 (zinc finger and BTB domain containing 3)
- ZNF586 (zinc finger protein 586)

Down-regulated or lower (40):
- AGXT (alanine--glyoxylate aminotransferase)
- AKR1C1 (aldo-keto reductase family 1 member C1)
- AMELY (amelogenin Y-linked)
- ANK1 (ankyrin 1)
- API5 (apoptosis inhibitor 5)
- APIP (APAF1 interacting protein)
- ARHGAP25 (Rho GTPase activating protein 25)
- ASAP2 (ArfGAP with SH3 domain, ankyrin repeat and PH domain 2)
- ASMT (acetylserotonin O-methyltransferase)
- ATP2B1 (ATPase plasma membrane Ca2+ transporting 1)
- ATP8A1 (ATPase phospholipid transporting 8A1)
- BAHCC1 (BAH domain and coiled-coil containing 1)
- BCAR3 (BCAR3 adaptor protein, NSP family member)
- CD7 (CD7 molecule)
- ERAP1 (endoplasmic reticulum aminopeptidase 1)
- ERVMER34-1 (endogenous retrovirus group MER34 member 1, envelope)
- FAM149B1 (family with sequence similarity 149 member B1)
- GFAP (glial fibrillary acidic protein)
- GUF1 (GTP binding elongation factor GUF1)
- JMJD6 (jumonji domain containing 6, arginine demethylase and lysine hydroxylase)
- KDM4B (lysine demethylase 4B)
- LPGAT1 (lysophosphatidylglycerol acyltransferase 1)
- POLR1HASP (POLR1H antisense, pseudogene)
- PPP2R5D (protein phosphatase 2 regulatory subunit B'delta)
- SLF2 (SMC5/6 complex localization factor 2)
- TAT (tyrosine aminotransferase)
- ZNF787 (zinc finger protein 787)
- ZNF839 (zinc finger protein 839)
- ZNF84 (zinc finger protein 84)
- ZNF93 (zinc finger protein 93)
- ZNHIT1 (zinc finger HIT-type containing 1)
- ZNHIT3 (zinc finger HIT-type containing 3)
- ZNRF4 (zinc and ring finger 4)
- ZP2 (zona pellucida glycoprotein 2)
- ZPBP (zona pellucida binding protein)
- ZRSR2 (zinc finger CCCH-type, RNA binding motif and serine/arginine rich 2)
- ZSCAN12 (zinc finger and SCAN domain containing 12)
- ZSCAN16 (zinc finger and SCAN domain containing 16)
- ZYX (zyxin)
- ZZEF1 (zinc finger ZZ-type and EF-hand domain containing 1)

Gene set: CPC002 PC3 6H-nsc 632839 hydrochloride-10.0
